Organism: Homo sapiens
Source: Harmonizome dataset LINCS L1000 CMAP Chemical Perturbation Consensus Signatures
Set type: small molecule perturbation
Association: gene-small molecule associations by differential expression of gene following small molecule perturbation
Measurement: gene expression by L1000 assay

Increased expression (210):
PCK2, EIF4EBP1, LHPP, PEF1, FADD, CCDC15, ACOX2, PSRC1, KRT24, ACVR2B, LAX1, MRPL49, CNNM2, ASB13, METTL22, CERT1, ATG7, IL19, S100A7, CA14, NTS, POLR2C, ACSM5, LONP1, NALF2,
PPFIBP2, TRMT112, COLGALT2, H1-10, ATP2A3, ITGA8, LINC00339, TBL1Y, ARHGAP25, MAP3K20, ALDH1A1, USP16, KYAT1, BRD2, KCNH2, ARHGAP24, CCHCR1, TRIB3, LIPF, ATF6, AIP, MAP7D3, DPH5, SSX2IP, OR2W1,
MYOC, LYRM4, PUM1, CEBPG, BCL2L14, ZNF202, ZCWPW1, PPP2R5E, AKR7A3, ECI1, IGSF6, DYRK4, MIS18A, HDAC6, MAIP1, GOLIM4, RALGPS2, RSL1D1, FOXE1, NUBP1, ZC4H2, LGALS2, OR2B6, C5, RYBP,
SENP6, SNRPN, NME6, ADH1C, USP13, EIF2B5, GATB, MEFV, ZNF93, ABCB7, SPHK2, KAT5, EIF3K, BFAR, TRPA1, GSTCD, IFT88, CRBN, JCHAIN, XPNPEP3, SLC25A38, TEX41, PARL, MUTYH, CBLN1,
PLAC1, CCRL2, ITGA2, ZNF253, HAUS5, PPFIA1, UBE2I, GTPBP8, TAF1, METTL17, DHX35, MCRS1, NUFIP1, LZTFL1, CSTF2, USP47, NIF3L1, ZFY, PIGR, DMAC2, MRPS27, OTUB1, SLC12A6, TLR5, TP53BP2,
IFT38, MTNR1B, MRM3, CA5A, NUPR1, ZKSCAN8, ISL1, TBC1D9, UIMC1, CYP20A1, PRODH, CCND1, ARL2, NBAS, ACTC1, EAF2, PDK1, CXXC4, ADAMDEC1, ABCC8, IMPG2, NIT1, BEX1, PTCD3, ALPK3,
EIF3G, MRPL48, CROCCP2, CYP2R1, MRAP, VPS11, SATB1, OARD1, AMT, STK16, MTPAP, DIXDC1, GKN1, SUGP1, SURF1, CNTRL, WDR18, DIDO1, SNORA21, DZIP3, GTF2H1, NAXD, AKR1C4, TTPA, P2RX7,
PPP6R3, ARHGEF28, PTCD2, CCR2, PIK3C2G, GTF2E2, CEP104, TNFAIP8, ITPR1, SYF2, NR1H3, PSMB3, SCGB2A2, HMGA2, FOXN2, USH1C, SERPINB1, ERCC4, NRIP3, USP11, GPR31, APIP, FTL, IDI2-AS1, IKZF5,
FGF2, TARBP2, STYXL1, SUPT3H, LDAF1, PLPP3, FXR1, ZFP36L2, BCO1, CZIB

Decreased expression (221):
ATMIN TRIB1 EGR2 EGR3 WWTR1 ACSL1 DPYSL3 PDGFB HACD2 IL32 CCNA2 NEDD9 CHSY1 SRF TM9SF2 MAF DEGS1 KLF10 PHLDA2 PMEPA1 LIF CCL2 EGR1 C5orf22 SOHLH2
PHTF2 SH3BP5 MMD EBNA1BP2 SPINT1 MOB1A RDH11 UXS1 WNT7A PDLIM2 CLDN16 LGALS14 OXCT1 PRAMEF12 PFKFB3 C1GALT1C1 MAB21L4 ZBED2 F2RL1 CDIPT CDK2 OTUD4 SOCS3 ERMP1 SPAG1
FAM111A LAMP2 G3BP1 RANBP6 RNF144A BEAN1 FOXO1 CRYBG1 IQGAP1 SOX17 PIM1 CLIC5 RLN1 BLVRA MCL1 FRMD4B TIE1 SLC25A44 GRIK4 LSR HECA COLEC12 OR51E2 EPB41L2 PALMD
ALDH5A1 DOCK4 TAP1 PELI1 TMEM50A QKI HNRNPAB MUC16 SUSD6 TSPAN14 CDK17 DPYSL2 STAT1 GOLPH3 GCA PSME2 DUSP7 MUC1 FAT4 PPM1B EFNB3 NPR1 RAB22A TAX1BP3 PRELP
FHOD3 NPTN ARHGEF12 SPARC HNRNPA2B1 PPP1R16B ITGB8 SGPL1 SMC1A ERG28 CHRNA10 PTPN11 HADHA ZMPSTE24 AKAP11 PLPPR2 ANTXR1 PSME1 NCK2 ALS2CL VCL PPA1 LAMC2 SEH1L JTB
IDH3G KDELR2 ZNF365 CHD3 EOGT PIGZ SEMA3G FOSB CD70 SORBS1 PLPPR4 HLA-B POU3F1 ENO1 FZD3 EML3 CCNA1 LZTS3 RALBP1 ARNT GJB1 COX5A ARPC2 HSPA12A PKIA
LDHA ANGPTL4 SIK1 SMARCA2 SMS NSG1 COPS8 ST14 AMIGO2 ARPC1B P3H4 IL10 TRIP10 SLC48A1 SPATA2L NHS MICALL2 HOXC13 TMX4 ADGRB1 ZNF304 GYG2 COL5A2 HGFAC STK17A
NAMPT SLCO5A1 MPRIP AFDN-DT GNPTAB VAMP7 MFGE8 SECISBP2L IRF4 STK3 DDRGK1 KCND2 TMEM158 ARPC5 CD46 LAMB1 SACS PAEP HIF1A MAP4K5 LRRC8E GPR137B SEC31A MMP19 PTPRE
COL10A1 SKIC3 APOD LDOC1 MAGEC2 HBE1 CEMIP2 AMACR PDGFRL NCAPD3 CFI MRC2 ISOC1 TMEM109 PLAU MAPKBP1 NF2 RAB17 CPNE3 ASCC3 CCDC47

Gene set: BRD-K16598630
